LJP007 A549 24H-KIN001-244-10
Homo sapiens, Enrichr library LINCS L1000 Chem Pert

Set type: genes differentially expressed after treatment with a drug or compound
Resource: https://clue.io/

Up-regulated or higher (25):
ABCC3, ACAT1, ARL4C, BEX1, DKK3, DUSP4, EFEMP1, FHL1, FOSB, GNG11, GPX1, MAOA, MAP1B, MYOF, NAV2, NR4A2, NT5E, PLCB4, PSAP, RND3, RNF128, SDC4, SERPINE1, SIK1, VDAC1

Down-regulated or lower (9):
CALCA, COL10A1, CXCL1, PHGDH, GRWD1, PRAME, RALA, ASNS, LRRC15
